Organism: Mus musculus
Source: Enrichr library Drug Perturbations from GEO
Set type: genes differentially expressed after treatment with a drug or compound
Resource: http://www.ncbi.nlm.nih.gov/geo/

Up-regulated or higher (182):
Grb7, Mt1, Btbd3, Rgma, Garnl3, Hes3, Crtam, Atp2a3, Hspa8, Rab3a, Triobp, Maf, Ntn5, Akap8l, Zfp385c, Neurl1a, Cox4i1, Clptm1, Or4k2, Pla2g7, Pvalb, Cd74, Camk2b, Caln1, Maf1,
S100a5, Tmem51, Apoe, Psap, Dnajc7, Adcy1, Fermt1, Cd59a, Kcne2, Dner, Shf, Serpinb1b, Pgls, Chrd, C1qtnf4, Snrnp70, Prkcg, Zic1, Tiam1, Ccdc85b, Calm3, Dao, Eef1a2, Slc16a11, Whrn,
Dbp, Inpp5a, Eif3f, Eif3k, Sbf1, Fbrsl1, Trp53i13, Mif, Podxl2, Camta2, Calb2, Rprml, Sbk1, Itpr3, Otud7a, Tmem259, Rnpepl1, Atp5f1b, Chrm5, Trir, Nfyc, Cox5b, AI118078, Grina, Ptgds,
Etv1, Cadps2, Neurod1, Specc1l, Coro1c, Ckb, Lrrc4b, Rgs8, Timp4, Smarcd2, Tmem160, Srsf9, Pcsk1n, Fus, Gm5801, Gabra6, Pcp2, Eif3c, Ndufa13, Lsm4, Slco1a8, Kcng4, Rangap1, Scx, Il16,
Chn2, Vtn, Tmem145, Atp1b1, Prnp, Ubb-ps, Smim19, Bag1, Olig1, Klhdc2, Atp6v1e1, Nrep, Svep1, Rnf208, Gsap, Kctd2, Erdr1x, Zyx, Metrn, Aplp2, Rplp1, Itpr1, Rab5if, Uncx, Gng13,
Fth1, Slco2a1, Slc35e3, Rnmt, Slc6a12, Gdf10, Cplx1, Agpat3, Hpcal1, Reln, Cyp11b1, Btg1, Hba-a1, Zfpm1, Chchd10, Pnpla2, En2, Nxn, Ubb, Scand1, Emc10, Fibcd1, Zfp467, Foxc2, Kndc1,
Rmnd5a, Doc2b, Aldoc, Slc1a3, Fndc10, Psmd4, Rnf123, Kcnk12, Abhd16a, Ttr, Ppp1r17, Tgfbrap1, Mgp, Ppp2ca, Sptb, Rps6ka1, Cacng2, Chst8, Tmem86b, Ogfrl1, Hnrnpu, Icmt, Atp6ap1, Tnrc6c, Wbp2,
Atp1a1, Ackr1, Cbln1, Gpr37l1, Il20rb, Or10p21, Zfp385b

Down-regulated or lower (418):
Nt5c3, Tasor2, Ttc14, Lrif1, Cdk14, Nts, Bbx, Slc18a2, Tph2, Cdo1, Nxph2, Pdia6, Ago2, Ide, Slc6a3, Pcdhb16, Dffa, Prpf40a, Zfp322a, Gda, Cdkn1a, Bpnt2, Nmu, Gng2, Cpd,
Dusp14, Zfp930, Ankrd34b, Lipo1, Fstl4, Gsk3b, Med21, Hoxc6, Ar, AU022252, Arl5b, Smim15, Prkg1, Hyou1, Hace1, P2ry12, Hoxd4, Dapk1, Rasa2, Fnbp1l, Pam, Iffo2, Asf1a, Phex, Borcs7,
Adam33, Tafa1, Rbms3, F2rl2, Sp4, Dram2, Gabrg1, Enpp6, Vstm2a, Fhl2, Trh, Gch1, Hycc2, Lcn2, Xrn1, Plaur, Zfp326, Fdps, Plgrkt, Nfkbia, Tmem119, Tenm1, Lipa, Pdyn, Gpc6,
Gng10, Hint3, Kctd4, Ccnd2, Kcnh1, D16Ertd472e, Rpain, Elfn2, Triqk, Spock3, Zfp638, St13, Pcdh9, Cd14, Cacybp, Tac1, Xrn2, Gbx2, S100a9, Arhgap32, Pdzph1, Egr2, Nr4a2, Tmcc3, Npy5r,
Agrp, Acvr1c, Alcam, Ptprt, Hebp1, H2ac10, Serpina3n, Lmo3, Kdm5d, Slc17a8, Socs3, Atp8a1, Dpysl3, Mettl27, Zfp715, Hpgd, Hoxb5, Hyal1, Pi16, Mup2, Arid5b, Plaat1, Ano2, Unc5b, Sh3bgrl,
6430548M08Rik, Ass1, Rhou, Cldn34c1, Rapgef5, Wfdc18, Drd1, Fstl5, Mtf2, Slitrk4, Rcor1, Sass6, Slc5a5, Htr1d, Synrg, Frmpd4, Polr1f, Pnck, Tmem141, Tceal1, Zfp52, C1galt1c1, Cenpq, Zyg11b, Serpini1,
Smco3, Cd200, Krt222, Hbb-b2, Stk32c, Asb3, Nmbr, Pcbd1, Rpl7a, Mdga2, Mup6, Enpp4, Plxna2, Esm1, Dclk3, Il18, Alg11, Serpina1b, Cx3cr1, Tmem100, Coa6, Zfp36, Rbp4, Zfp871, Vgll4,
Rsrc1, Exoc6, Cpeb3, Rgs4, Csrnp1, Carhsp1, Flrt1, Ern2, Ncam2, Alkbh8, Cacna2d1, Ophn1, Cmbl, H2ac22, Col4a1, Hoxb7, Crym, Tmem252, Tspan6, Cldn25, Ppm1l, Cdh13, Inhba, Chrm2, Ccl9,
Fos, Lypd6, Spin2c, Moxd1, Ahsp, Rgs2, Klk6, Khdrbs2, Adcyap1, S100a8, Cfap68, Rnf125, Fkbp11, 5730409E04Rik, Calr, Rgs5, Snca, Pde10a, Junb, Gtf2h5, Atp7a, Tspan12, Kcnf1, Snx16, Fut9,
Igsf3, Per1, Xlr4a, Tfap2d, Syt16, Ch25h, Ldb2, Fosb, Cplx2, Lsm12, Tubb6, Tenm4, Marchf7, Eef1e1, Zfp292, Pcdhac2, Slc35f4, Uchl3, Lingo4, Vcam1, Bbs5, Lfng, Zmat1, Pus3, Zfp101,
Senp8, Lpl, Dcun1d1, Snx30, Nop58, Hspa1a, Sidt1, Emp1, Crim1, Necab1, Nup43, Pmch, Drd2, Mmgt2, Pak3, Ube2l6, Pdcd10, Icam1, Armcx5, Rln3, Srsf7, Wipf1, Pstpip1, Isl1, Zbtb38,
Spry4, Ngef, Oxt, Xpnpep3, Ddc, Pde4b, Cap1, Pals1, Pcyt1a, Sh3gl3, Sele, Tbl1x, Osmr, Cadm2, Cidea, Ccdc190, Hoxb6, Ndufb11, Fa2h, Gria1, Diaph3, Sik1, Ccdc28a, Mup1, Dusp3,
Sdhaf3, Sgtb, Fggy, Tyw2, Stt3a, Tnnc1, Azin1, Alas2, Fcgr3, Nostrin, Syap1, Bnip5, Zfp160, Rgs9, Atxn1, Reep3, Ccdc80, D130043K22Rik, Pcdh17, Zfp280d, Zfp1006, Klf6, Asah2, Cxcl1, Rsf1,
Tsg101, Nos1ap, Mras, Flrt2, Klf15, Arhgap35, Tab3, Zfp758, Slc6a4, Vxn, Zcchc12, D830030K20Rik, Grp, Pcdhb19, Il33, Srsf3, Tmem91, Glra2, Map3k6, Tceal8, Slc4a1, Pa2g4, Zfp974, Pten, Mospd1,
Trps1, Tfrc, Kdelr2, Hcrt, Gna13, Mboat2, Dhcr24, Avp, Tgs1, Rad54b, Bach1, Tmem179, Chmp1b2, Doc2a, Thumpd3, Htr5b, Pank3, Ghrh, Zfp472, Vip, Vstm5, Glra1, Gatad2b, Peg3, Vwc2l,
Ppp2r2b, Unc80, Scn3b, Emd, Tor1aip1, Gfap, Edn1, Prkcq, Khsrp, Kdm6a, Pdk4, Ugt8a, Zng1, Eif4ebp2, Nfatc3, Hoxb4, Thoc1, Zfhx3, Cd83, Apoa2, Ddx6, Gpr34, Zfp948, Uhmk1, Gypa,
Trpc6, Slit2, Trhr, Csgalnact1, Irs2, Pde1a, Gm5113, Ccdc88a, Ptpn5, Zfp551, Ccdc160, Senp1, Txnip, Gcg, Sox8, C2cd4c, Las1l, Fam168a

Set: resveratrol DB02709 mouse GSE62194 sample 3467
Study: GSE62194
